Dnmt1 (DataSet_11_232)
Mus musculus, KnockTF

Method: differential expression after knockdown or knockout of a transcription factor or cofactor; direction is not given

Most changed genes, in the source's order (200):
Slpi, Igf2, Ly6d, H19, Gsta1, Psg23, Gstp2, Cbr3, Pira4, Mnd1, Gsta2, Hsd3b5, Slc7a11, S100a11, Rgs16, Mfge8, Ly6a, Pkd1l2, Lgals3, Anxa2, Slc1a4, Cd63, Dpep3, Casp1, Ccnd1,
Ubd, Uap1l1, Moxd1, Saa3, Fcer1g, Wfdc12, Akr1b7, Lum, Spp1, Slamf9, Bglap2, Vcam1, Emp1, Pdk4, Prc1, Hspb1, Ly6e, Oas1g, Xlr4a, Ntrk2, Rnu6, Cd52, Pira6, Cdkn1a, Thrsp,
Magea2, Cd14, Saa1, Plac8, Oasl2, Cldn4, Sftpd, Usp18, Cd9, Gipc2, Gpx2, Serpinb6a, Tmem43, Ifit3, Anxa5, Cygb, Cd68, Ccl4, Lgals3bp, Oas2, Cidec, Gpc3, Ms4a6d, Mup4, Spon2,
Ifit2, Ckb, Clps, Asz1, S100a8, Mvp, Olfml3, Axl, Gpnmb, Gdf10, Tnfrsf12a, Pgd, Impact, Cxcl10, C1qb, Ehd4, Amn, Sh3bgrl3, Emp2, Tgm2, Slc11a1, Iqgap1, Irf7, Lgmn, Mmp2,
Gbp4, Laptm5, Serpina3g, Scara3, Fmo3, Nid1, Tmsb10, Oasl1, Tpm1, Clec2g, Fblim1, Cstb, Egr1, AF067063, Ms4a7, Lrp11, Hamp2, Reg1, Slc15a3, Tulp4, Cyba, Tgfbi, Gltp, Pnliprp1, Bicc1,
Cotl1, Icam1, Mlkl, Pbk, Coro1a, Lst1, Ddit4l, Cyp2c29, Cxcl14, Gdf15, Cdc42ep5, Pnlip, P2ry6, Tax1bp3, Saa2, Hr, Asns, C1qa, H2-Eb1, Anxa3, Tmem54, Elovl3, Scamp5, Alox5ap, Plk1,
Cyp2a5, Vav1, Cxcl16, Plk3, Tpd52, Lgals1, Lbh, Kif22, Mmp14, Tm4sf4, Cyp2c55, Ear2, Apoa4, Gvin1, Phlda3, Grn, Plekha2, Inmt, Parp14, Trem2, Cdca3, Entpd2, Ccnd2, Dynll1, Pygb,
Usp20, Enc1, Mup5, Aif1, S100a6, Abhd2, Ca3, Ets2, Klra17, Mcm5, A1bg, Myo1f, Tmprss2, Tgfbr2, Nudt7, Entpd4, Rhbdf1, Robo1, Apobec1, Arpc1b, Bgn, Ccl5, Loxl1, Marco, Gpc1
